Htt-N171-82Q Vs Htt-N171-19Q Changed Genes In Rat Striatal Neurons GSE1918
Homo sapiens, Enrichr library HDSigDB Human 2021

Study: GSE1918
Set type: gene signatures collected for Huntington's disease research
Resource: https://www.hdinhd.org/

Genes (299):
A2M, AATF, ACAT1, ACKR3, ADARB1, AKAP7, ALCAM, AMIGO2, ANK3, ANXA1, APBA2, ARPP21, ASIC2, ASNS, ASPH, ATP1B1, ATP2A2, ATP2B2, ATRNL1, BAIAP2, BAMBI, BLOC1S4, BRINP1, BTG3, BZW2,
C1QTNF4, CACNB2, CACNG3, CADPS, CADPS2, CALB1, CAMK2A, CAMKV, CBARP, CBR1, CCN2, CCNB1, CD200, CDH13, CDO1, CDS1, CELF4, CHN1, CHRM3, CITED2, CKMT1A, CKMT1B, CKS2, CMBL, CNKSR2,
CNR1, CORT, COX6A2, CP, CPLX1, CPNE5, CRACDL, CRTAC1, CXXC5, CYP51A1, DCLK1, DGKZ, DLGAP1, DNM3, DPM1, DRD1, DUSP1, DUSP14, ECH1, EFHD1, ELMOD1, ENC1, EPB41L1, EPHA4, ETS2,
EXOC7, FMC1, FMC1-LUC7L2, FOXP1, FSTL1, GABBR2, GABRA5, GAD1, GADD45GIP1, GAS5, GAS7, GDA, GDF10, GFER, GLMN, GLRA2, GLS2, GMPR, GPNMB, GPR155, GPR6, GPR88, GREM1, GRIA3, GRP,
GSN, GUCY1A1, GUCY1B1, H2AC18, H2AC19, H2AC4, H2AC8, HOPX, HRH3, HS3ST1, HS3ST2, HSPA1A, HSPA1B, HSPB1, HTR2C, IGF1, IGFBP3, IGFBP7, INPP4B, IQSEC1, ITPR1, IVNS1ABP, KCNA1, KCNC1, KCNC2,
KCND2, KCND3, KCNIP2, KCNJ4, KCNK13, KCNS3, LAMB1, LBH, LGALS1, LHFPL2, LIMCH1, LMO4, LMO7, LNX1, LPL, LRATD1, LZTS1, MAPK10, MAT2B, MEF2C, MEIS2, MKRN1, MKRN4P, MMD, MNAT1,
MPPED1, MSANTD3-TMEFF1, MTFP1, MYO5B, MYT1L, NCALD, NECAB2, NEFH, NEFL, NEFM, NELL1, NELL2, NEU2, NEXN, NFYC, NGEF, NNAT, NOL3, NOS1AP, NPTX1, NPY, NR4A3, NRGN, NRSN1, NRXN3,
NSG2, NTM, NTNG1, NTRK2, NUDT4, NXPH1, OLFM1, OPCML, OXCT1, PATJ, PAXBP1, PCP4, PCP4L1, PDE10A, PDE2A, PDE4B, PDLIM3, PDLIM7, PDZRN3, PELI1, PENK, PGBD5, PGM2L1, PIP4K2A, PITPNM2,
PLCB1, PLCL1, PLCXD3, PLK2, PMEPA1, PMVK, PNISR, PNN, PNOC, PPM1L, PPP1R1B, PPP3CA, PREPL, PRKCB, PRKCE, PRSS23, PTHLH, PTMA, PTPN5, PTPRD, PVALB, QDPR, QPCT, RAMP2, RAPGEF5,
RASD1, RASD2, RASL11B, RBFOX3, RBP1, RCAN2, RELN, RGS2, RGS4, RNF25, RTN4RL1, RYR2, S100A10, S100A4, SCD, SCFD1, SCG2, SCN1A, SCN7A, SEPTIN6, SERPING1, SERPINI1, SGK1, SIN3B, SIPA1L1,
SLA, SLC24A3, SLCO1C1, SMPDL3A, SNCA, SORCS2, SORCS3, SPACA6, SPHKAP, SPOCK2, SRSF9, SST, SSTR1, STK3, STK32C, STMN1, STMN4, SYNDIG1, SYNPR, SYTL2, TCAP, TIMM10B, TIMP1, TLE2, TMEFF1,
TMEM176B, TMEM178A, TMEM41A, TMEM65, TNIK, TPBG, TRIB2, TRIO, TRPC3, TRPC4, TSPAN5, TTC7B, U2SURP, UBE2L6, UBR1, USP2, VGF, VIM, VLDLR, VSNL1, WIPF3, WSCD1, YWHAH, ZRANB2
